# PSMG1

Organism: Homo sapiens
Source: Harmonizome dataset LINCS L1000 CMAP CRISPR Knockout Consensus Signatures
Set type: gene perturbation
Association: gene-gene associations by differential expression of gene A following perturbation of gene B
Measurement: gene expression by L1000 assay

proteasome (prosome, macropain) assembly chaperone 1.  (NCBI Entrez Gene Database, 8624)

Increased expression (249):
ASPN, PLAAT3, AMDHD2, PSCA, FABP4, CXCL5, CD40, HMOX1, S100P, GNAS, HOXC6, LUM, FGG, TUBB2A, PCOLCE2, KRT13, TFPI, POSTN, MARCKSL1, TCN1, PLS3, GULP1, TACSTD2, TM4SF4, ANXA10,
NPY1R, TFF1, TFPI2, F5, COL5A2, HS3ST1, NDN, MXRA5, FGF13, PPARG, CHAC1, PLIN2, IRS1, QPCT, GJA1, CXCL14, HEY1, STEAP1, ECM2, SPON2, ADH1B, RRAGD, GNG11, MUC5AC, SFRP4,
INHBB, COL10A1, TGFBR3, LAMP5, FGB, F3, COL11A1, THBS4, AEBP1, PLXNC1, FN1, HPGD, COL6A3, GABRP, IGFBP5, FMO2, COL6A2, FSTL1, CHI3L2, COCH, LCK, DCLK1, GREM1, TSPYL5, NID2,
MAGEA3, PDGFRL, HS2ST1, KLF2, POLR2D, GCH1, CIDEC, EPS8, GPC3, LTF, STK10, FABP5, CD36, TBX3, MSX1, KRT15, GATM, TUBB6, NTS, KRT19, PRKD1, MAGEA1, SLC6A8, KRT7, GCNT3,
ID1, ABCA8, ADM, ASPH, ARPP19, CRISP3, THBS2, SULT1C2, TNFAIP6, CCN3, TCEAL9, WTAP, TFF2, PTK2, GATA2, CTSK, PKIA, ADIPOQ, TIMP4, CYP1B1, FMO1, PRAME, ANK2, ACSL1, PPP1R16B,
CILP, MMP11, CHST7, HBD, NID1, PLEKHA5, COMP, DBN1, LSP1, LOXL1, GPR137B, PDE10A, EPB41L3, MOXD1, SRPX, MT1X, ZBTB18, IL1R1, SERPINB5, ARMCX6, VCAM1, ARID4B, PLPP3, MICA, GSTA1,
ADGRG6, PMEL, COL3A1, TUBB2B, DPP4, NKX3-1, SLC47A1, LRRC15, VLDLR, PIR, MID1, CD7, CDKN2C, SMARCA1, FRZB, APOH, CYP17A1, AKR1C1, SLC19A2, MAGEA12, ARL6IP1, G0S2, MARCHF3, FXYD2, ASPA,
BEX3, GPNMB, BTG3, COL1A2, GTF2B, COL16A1, EEF1A2, CD44, CYP11A1, FGA, RBM3, EIF2AK3, CLTB, IRF4, CXCL8, MSMB, LYZ, TAX1BP3, SPHK1, LY6D, SPINK5, HMGN3, MAL, GPX7, TMEM204,
APOB, MAPK6, SNAI2, SH3BGRL3, MTCL1, BGN, LOX, EDNRB, TSPAN13, CLGN, FBLN2, PPIF, LIMD2, IL6ST, ACTA2, EMP1, SSPN, MAPKAPK2, SGCE, DCT, CYB5A, ROBO1, LRRC8B, PON3, PITX3,
EDRF1, TMSB15A, GPC1, S100A10, MAGEA4, SOCS2, OLFML2B, DGKA, RUFY3, AOX1, FCMR, AADAC, GNAI1, MFAP5, GRB14, CLINT1, CTSE, CCNG2, ATP6V0C, CXCL12, GFOD3P, PDGFC, NIT1, EPHX3

Decreased expression (249):
PSMG1, ETS2, XIC, FXYD3, FABP1, GATA6, CLIC5, CFTR, ALOX5AP, LGR5, CEMIP, TNNT1, IFITM1, AOC1, FERMT1, PRUNE2, SYBU, ZNF395, RNASE1, KCTD12, MAP7, IFIT1, LGALS4, SLC12A2, KRT18,
MS4A6A, MYB, XK, ITGB2, C1QA, PKP2, AUTS2, KLK10, SLC1A3, FIS1, KRT23, SLC5A6, HMGCS2, SLC26A2, SATB2, NOX1, MRPL39, C1QB, LAMP3, TSPAN8, CDC42EP3, EHF, SIK1, UGT2B17, GNAQ,
LRIG1, AREG, ESRP1, MSLN, OPHN1, SLC1A1, PIGP, STEAP3, GART, ALDH1A3, RNF43, S100A9, SLC26A3, U2AF1, PLCB4, TFF3, VSNL1, ACAT1, KRT20, LST1, ST6GAL1, SLC27A3, NEFH, EPHB2, OLFM4,
GPA33, TDO2, BIK, DPEP1, HACD3, MS4A4A, CDX1, ANXA3, TRIM37, TYROBP, RNASE6, TCAF1, GGH, KHDRBS3, FCGR2A, TSC22D1, GATD3, RIMBP2, MEIS1, CDH17, EGR1, PSTPIP2, TLR4, IFT57, SVIL,
PADI2, ATP10B, C14orf132, RTN2, SCGB2A1, ZBED2, LAPTM5, SLA, CLIP3, GPSM2, ST6GALNAC2, CEBPA, YWHAH, H2AC8, CCND2, TARP, SULF1, CRELD2, PLCB3, H2AC25, VSIG4, HMGN1, PRDX4, TMPRSS2, ACE2,
LMAN1, IFI30, IRS2, DES, METTL5, AK1, AIF1, DOP1B, DEFB1, MSRB2, SLC3A1, ETHE1, LEFTY1, CD163, LSM5, NBPF10, PITX2, MAST2, PTBP3, IFT74, FXYD6, H2BC5, ISG15, HDAC9, EDEM3,
CCNB2, VAV3, CTSS, AMACR, KIF20A, EREG, DYNLRB1, ITGB4, IL1A, GAS6, MECOM, RPP38, SH3YL1, LRP4, GRB7, CD93, MAP3K2, PTPRO, ATP2C2, CLDN3, FCER1G, MEX3D, DNPH1, IFIH1, NDUFB2,
MKI67, MRPS33, RAMP1, CXCL1, PDIA3, CCL14, XAF1, TTC3, H2BC9, RCAN1, CFAP298, CASP1, LYPD1, EXOC5, RESF1, CYBB, SOSTDC1, CD14, SOD1, CDHR1, RNPS1, UGT2B15, CDK14, VPS26C, DPM3,
FEZ1, NCBP1, SYNGR3, EIF2AK2, HIPK3, PTPN3, SLC15A2, GTF2I, MELK, KRCC1, CX3CR1, STOML2, CDX2, KLK8, MLEC, ASRGL1, NRXN3, GNA13, USP16, NFE2L3, ATP5MJ, XBP1, ST6GALNAC5, FAR2, EFNB2,
ADORA2B, ASH2L, ITGB3, C3AR1, NRCAM, IFITM2, ANXA4, PDHX, CERS6, AQP8, RUBCNL, HAT1, FOLR1, BRWD1, TNS3, SPAG1, RPIA, TGM2, METRN, ERBB4, DHRS3, FILIP1L, SCGB1D2, ZFP36L2

Link: https://ncbi.nlm.nih.gov/gene/8624
